# LJP009 HEPG2 24H-GDC-0879-3.33

Organism: Homo sapiens
Source: Enrichr library LINCS L1000 Chem Pert
Set type: genes differentially expressed after treatment with a drug or compound
Resource: https://clue.io/

Up-regulated or higher (49):
ACAA1, AGT, AKR1B1, ALDH6A1, APOC2, ATP1A2, ATP9A, BACE2, CFB, CHI3L2, CPS1, CYFIP2, EBP, FABP1, FAM171A1, FOLR1, G3BP1, GPM6A, GPM6B, GPX7, HMOX1, HP, IL6R, LOC283683, MAGED1,
MAN1C1, MINDY1, MYH10, NPY, NRCAM, NREP, NRIP1, PIK3R1, PPM1H, PRKAR2B, PTX3, RPS27L, SERPINA3, SH2D1A, SLC26A2, SLC4A4, SRPX, STAT3, TCIM, TF, TM7SF2, TSPAN13, TSPAN7, UGCG

Down-regulated or lower (59):
ANXA1, ASPH, CALML3, CD24, CD52, CD74, CFD, CFH, COL15A1, COL1A2, COL3A1, CXCL9, ENTPD1, ETS1, GATA6, HK2, HLA-DPA1, HLA-DPB1, HLA-DQA1, HLA-DQB1, HLA-DRA, HLA-DRB1, HSD11B1, IGFBP6, IGHM,
IGKC, IPO13, JCHAIN, KCNN4, KIT, LYZ, MMP12, MMP2, MMP9, MNDA, MYH11, MYOF, PGAM1, PHLDA1, PKM, RAPGEF5, RBPMS, RGCC, SEMA3C, SERPINB1, SERPINB5, SHB, SNX7, STS, SUPV3L1,
TENT4A, TM9SF3, TMEM176B, TNNT1, TPM2, TRAC, TUBB6, WNT5A, ZNF395
